Organism: Mus musculus
Source: Enrichr library Drug Perturbations from GEO
Set type: genes differentially expressed after treatment with a drug or compound
Resource: http://www.ncbi.nlm.nih.gov/geo/

Up-regulated or higher (405):
Ube2l3, Actb, Anapc5, Myl3, Rbm38, Nfe2l1, Pomp, Trim28, Dynll1, Oaz1-ps, Gm11847, Ndufb7, Cfl1, Ctsd, Eif2s3x, Ftl1-ps2, Slc25a39, Tnxb, Sem1, Uba2, Uba1, App, Svil, Rab18, Tcf12, Atp6v0c,
Pim3, Azin1, Tubb3, Sbf2, Banf1, Lmna, Dlk1, Sfrp2, Gnai3, Igsf10, Dip2b, Ociad1, Ergic3, Morf4l2, Fndc1, Arf1, Xirp1, Rrad, S100a6, Pnpla2, Mfge8, Marcksl1, Atp5if1, Sprr2e, Ptms,
Phpt1, Cct7, Cox7a2, Gstp1, Rac1, Serinc3, Nckap1, Wbp1, Ubp1, Dmpk, Tle5, Hint1, Surf4, Akirin2, Get4, Hopx, Dipk2a, Mgp, Morf4l1, Ndufs6, Psmd3, Tpp1, Zwint, Ly6c1, Ptprs,
Aamp, Rps23, Ccn2, Crip2, Dnaaf10, Mybpc3, Srp68, Alas2, Gpc1, Trpc4ap, Rnf10, Rnasek, Ubr4, Hspd1, Anxa6, Zmynd11, Slc6a6, Ak1, Reg3g, Csrp2, Pkm, Bex4, Srsf6, Mt2, Akr1a1,
Ltbp4, Smdt1, Ece1, Clic1, Khdrbs1, Rpl8, Clptm1, Rbm42, Muc1, Wdr83os, Grb10, Hdgf, Ctnnb1, Ptp4a3, Pygm, Tmem165, Zc3h11a, Rhob, Sptbn1, Cstb, Fkbp8, Colgalt1, Pbx1, Gnai2, Fbl,
Sftpc, Lamp1, LOC674800, Arid2, H2-T18, Upk3b, Ywhag, Fscn1, Gm4983, Hba-a1, Lats2, Igf2bp2, Atp6v0d1, Slc12a2, Chchd3, Nipsnap2, Hspa9, Gnb2, Arglu1, Selenbp1, Tln1, Cd63, Capns1, H1f0, Mt3,
Slk, Brk1, Htra2, Snx3, Igsf8, Taf10, Gatd3a, Meg3, Agrn, Tagln, Xist, Zkscan3, Chd4, Ski, Cox7c, Arfgap2, Mark2, Hdac5, Plxnb2, Marveld1, Mdk, Tpm2, Grina, Flot1, Txn1,
H19, Rxrb, Socs2, Bgn, Idh2, Col6a3, Hmgn1, Ptp4a2, Eef1a2, Rragc, Dcn, Col5a2, Pcid2, Ctnnd1, Ubl5, Laptm4a, Zbed3, Abhd16a, Pygb, Rpl5, Snx9, Lamtor1, Fxyd1, Llgl1, Pcolce,
Eif1, Sppl3, C1qc, Ddx39b, Atp5mj, Itm2b, Npc2, Rgs3, Hmox1, Tmem176b, Srsf2, Sin3a, Jmjd6, Rps15a, Jkamp, Mmp14, Prkaca, Arl2bp, Tmem259, Cebpb, Sbds, Eef2, Rabac1, Rpl10, Nf2,
Gas6, Lsm14b, Ube2s, Gm10221, Col5a1, Aplp2, U2af1, Msn, Pfkl, Polr2a, Naxe, Cdh2, Mapkapk2, Hbb-b2, Igf2bp1, Fbln1, Plp2, Hspg2, Rnf5, Ilk, Snrk, Fkbp1a, Fyttd1, Arpc2, Serpinh1,
Sumo3, Ddr1, Ybx1, Snrpb, H3f3b, Mt1, Comt, Krtcap2, Ptov1, Psmb2, Gm6570, Rpl27a-ps4, Inpp4a, Col6a1, Ramp1, Pkd2, Adprh, Scgb1a1, Ldb3, Extl3, Clic4, Wfdc2, Jup, Txn2, Pold3,
Hadh, Gstm1, Fbln2, Ahnak, Polm, Gabarap, Eln, Cavin1, Tcf21, Srebf1, Lgals1, Maged1, Prmt1, Crtap, C1qa, Ank3, Nfix, Gys1, Basp1, Jund, Cbx6, Aup1, Dhx36, Pttg1ip, Postn,
Pkdcc, Sh3bgrl, Akt1, Slc25a36, Eno1b, Rhoc, Rap1gap, Gata4, Ccnb2, S100a11, Mfap2, Eif3j1, Mcam, Septin9, Bpgm, Scarb1, Cdk9, Lpp, Rraga, Capzb, Trir, Rps16-ps2, Pcbp2, Cog6, Fth1,
Apoe, Psma6, Ivns1abp, Prdx3, Rpl36, Swi5, Rab11b, Lum, Cox7a2l, Gm3724, Tmem119, Csde1, Psma3, Rbpms, Herc1, Col3a1, Ugt1a10, Vasp, Hcfc1r1, Tagln2, Bri3, Macf1, Wsb1, Col6a2, Sdhc,
Dazap2, Pfkm, Prkcd, Alb, Ypel3, Hspa5, Stmp1, Med24, Hnrnph1, Rps17, Tnpo3, Mef2a, Scd2, Twist2, Rps27rt, Mknk2, Uqcrc1, Cdk16, Arhgdia, Rpl6, Wbp1l, Arf5, Nrep, Actg1, Gpx3,
F11r, Gng5, Cxxc1, Nkx2-5, Cic, Rps19, Rfng, Sgce, Erh, Sod1, Usp19, Col1a1, U2af2, H6pd, Nnt, Sgta, Cd99, Fhl1, Cd164, Nppa, Thbs1, Fmc1, Ndrg4, Cast, Rras,
Rps18-ps6, Mbd3, BC094435, Ago2

Down-regulated or lower (195):
Acadm, Aco2, Aimp1, Aldoa, Ankrd1, Anln, Atp1a1, Atp2a2, Atp5f1a, Atp5f1c, Atp5f1e, Atp5pf, Atp5po, B2m, Bckdhb, Bmi1, Ccna2, Ccnb1, Cdh13, Cdk1, Cited1, Ckb, Cks2, Cltc, Cnbp,
Copb2, Cops6, Cox5b, Cox6a1, Cox6a2, Cox7b, Cst3, Ctdsp2, Ctps1, Cyc1, Dscaml1, Dstn, Eci2, Eef1a1, Eng, Erdr1x, Etfdh, Fabp3, Fh1, Fhl2, Fhod3, Gja1, Glrx3, Gm15772, GM19558,
Gnas, Gpc3, Gpi1, H2ac6, H3f3a, Hadhb, Hbb-b1, Hk1, Hmgn2-ps1, Hnrnpm, Hprt1, Hsd17b4, Hspa8, Hspe1, Igf2, Igf2r, Itgb1, Lclat1, Dld, Lims1, Lmo7, Lsm3, Lta4h, Marchf6, Mb,
Mdh2, Mest, Mfn1, Mgst3, Mir686, Mlf1, Myh6, Myh7, Myl12a, Myl2, Myl4, Myl7, Myom1, Myzap, Ndufa8, Ndufa9, Ndufb11, Ndufb2, Ndufb5, Ndufb9, Ndufs1, Ndufs3, Ndufv2, Nek7, Nisch,
Npm1, Nppb, Nrp1, Nsa2, Nt5dc2, Nucleolin, Nup88, Oga, Pabpc1, Pabpc4, Pdgfa, Pdha1, Pdia3, Pfkp, Pgk1, Plk3, Polr2m, Ppia, Ppp2r5a, Pptc7, Prc1, Prnp, Psma5, Psmb4, Psmd13,
Ptma, Rab5if, Rack1, Rad21, Rad23a, Ran, Rhoq, Rpa1, Rpl21, Rpl22l1, Rpl23a, Rpl27a, Rpl34, Rpl41, Rpl7, Rpl7a, Rplp0, Rplp1, Rps11, Rps2, Rps26, Rps3a1, Rps4x, Rps6, Rps7,
Rrm1, Rrm2, Rsph3b, Rtn4, Schip1, Sdhd, Skic8, Slc25a11, Slc25a4, Slmap, Smc2, Smc4, Smyd1, Snrp1c-ps2, Sparc, Ssrp1, Stk39, Strap, Tab2, Timm17a, Tmsb10, Tnnc1, Tnni1, Tnni3, Tnnt1,
Tpi1, Tpt1, Tra2b, Tradd, Tuba1a, Tuba1b, Tuba1c, Tubb5, Tubb6, Txnl4a, Ubb, Uqcr10, Uqcrb, Uqcrc2, Uqcrh, Uqcrq, Vdac3, Vegfb, Vps29, Vps35

Set: 2,3,7,8-tetrachlorodibenzo-p-dioxin 10852289 mouse GSE2812 sample 3601
Study: GSE2812
